CA-68-SW47_0.01uM
Homo sapiens, Harmonizome dataset NIBR DRUG-seq U2OS MoA Box Gene Expression Profiles

Dose=0.01uM, Sib-1893, mgluR5 Antagonists targeting GRM5 (Novartis, 5311432)

Link: https://pubchem.ncbi.nlm.nih.gov/compound/5311432
Set type: drug perturbation
Association: gene-drug perturbation associations by differential expression of gene following drug perturbation
Measurement: gene expression by RNA-seq

Increased expression (55):
NT5DC2, S100A6, RPLP1, PPDPF, C19orf33, RPS19, S100A9, RPL38, C12orf57, SERP1, FAU, RPS14, RPLP2, RPL28, RPL11, LGALS1, RPS5, GSTP1, RPL37, ROMO1, COX6A1, MRPL13, UQCR10, CISD3, NDUFB9,
RPL34, RPL19, TMSB10, MRPL14, RPL18A, RPS18, RPL35, RPL36, ATP5MF, COX5B, RPS10, ZNHIT1, SNRPD2, NDUFA11, RPS15, UQCC2, ATOX1, GUK1, RPL41, NAA38, RPL18, MZT2A, CENPX, NDUFB7, RPL27,
RPS16, COX4I1, RPS2, PHPT1, MYL6B

Decreased expression (10):
AFG3L2 PTTG1IP MOCS3 TMEM92 PCNT SPARC LY6K GALNT2 ATP6V0C SF3B4
